# CPC013 MCF7 6H-BRD-K15592317-10.0

Organism: Homo sapiens
Source: Enrichr library LINCS L1000 Chem Pert
Set type: genes differentially expressed after treatment with a drug or compound
Resource: https://clue.io/

Up-regulated or higher (57):
AASS, ABCE1, ADCY2, ADCYAP1, ADH5, AP2S1, ARID4B, ATP2B1, BHLHE40, BUB1, CAP2, CCND2, CD24, CDC14B, CEP104, COCH, COPS8, CTRL, CYP2E1, DKFZP434A062, EPHA3, ERG28, GFAP, GPR107, IFT81,
IL22RA1, INTS9, ITCH, ITGB5, KCNK5, KLK3, KRT16, LAMA2, LAMC3, LPCAT4, LTF, MAPRE3, NAV2, NPM1, NPR1, NPRL3, NR0B1, NR3C1, NRCAM, NRG1, NRP1, PIGF, PLXNB2, PNP, PTMA,
RAD50, SERPINA1, TAF1A, TAF4, TRIM13, UBE2C, USP1

Down-regulated or lower (27):
ABCD3, ALDOB, ANXA7, AOAH, APOOL, ATRX, ATXN2L, BPI, BTD, CDK19, CETP, CIB2, CYB561D2, CYP1A1, DLGAP4, HLTF, HMOX2, LRP10, RALGDS, S100A13, SCP2, SMYD3, SOX11, TMEM258, TRAM2,
TSPAN3, VAT1
